Organism: Homo sapiens
Source: Harmonizome dataset LINCS L1000 CMAP Chemical Perturbation Consensus Signatures
Set type: small molecule perturbation
Association: gene-small molecule associations by differential expression of gene following small molecule perturbation
Measurement: gene expression by L1000 assay

Increased expression (227):
PYCR1, TTC12, KYNU, VPS50, DNAI7, MGST2, SLC16A6, CD1E, CCNO, HLA-DMA, COMT, RHPN1-AS1, KIAA0753, GSTT2, AP3S2, SFMBT1, MLYCD, PAFAH2, THAP10, HLA-DRB6, ZNF180, PHKA1, SORCS3, TXNRD3, OGFRL1,
CD1B, RBM47, BTRC, TSGA10, LGSN, POMZP3, RAB25, ZDHHC4, INSL4, FHIT, TLR1, CFAP44, FAM114A1, CDCP1, DNAAF1, CFAP45, KPNA1, JAK2, LDOC1, CLXN, KNOP1, DIO2, SLC24A1, LRRC23, AQP3,
MSMB, MB, MYL5, RYR3, MCM9, FAM90A1, DNMT1, IFT56, TMEM134, RPGRIP1L, CBY1, PYROXD1, CLEC5A, PCDHB1, THNSL1, ZBBX, FRK, TMED1, ZNF253, METTL9, STX4, PIERCE1, CYP24A1, AGBL2, CASP1,
KRT4, MRM2, HEMK2, KCNJ6, KLRB1, BDNF, ERMAP, HLA-DMB, CYB561D2, MOCOS, ATP8B4, COQ7, CTLA4, OAZ3, MED31, KHNYN, GLB1L2, PPP1R9A, PPP1R3C, GOLGA6A, TOR3A, IFT38, FBXL7, DUS4L, PIR,
DET1, ERI2, CYP2F1, PIGB, HLCS, BOLA1, CSTA, KLHL22, PICALM, MTAP, GCNT2, APTX, ACTR3B, MRPS14, ATP6V1F, LDHB, OGFOD2, TRPM8, PI15, ALOX5, CSN1S1, IQCH, PRKG2, ZNF74, GTPBP10,
H2AC8, GK3, FAM86C1P, MKS1, SLCO1C1, KRABD4, GRAMD1B, TMEM231, POM121L9P, FCER1A, NXN, HEMK1, EPS8L1, PEX11A, SLC14A1, CPVL, KRT32, CD86, ZFP2, KPNA5, ZNF764, LRRC49, TMEM186, ACSM3, ADAT1,
TRADD, RIBC2, RFPL2, CLEC7A, MAK, CCDC91, WDR73, PDX1, SOAT1, PACSIN3, SLC20A2, KRT33B, LPAR6, GIN1, FOXA1, TBL1X, TGFA, CASQ1, PDGFC, VEGFA, PLA2G5, SLC35E3, CLGN, MBTPS2, DNPH1,
LINC01565, GABPA, SLC5A4, NIPSNAP2, TJAP1, ZNF280A, AP1M2, PARP16, P2RY1, ZFYVE9, RNFT2, AKR1B1, HIRA, LYZ, LDB3, LAMA5, ANKEF1, LTF, EPN3, BTD, GPRC5B, ZNF134, UNKL, ZNHIT2, POLR1E,
MRPL40, TMEM144, EEF2KMT, MPI, DNAI4, CSF2RA, CCT6B, ANKMY1, MYOM2, NEK4, KYAT1, CNTLN, IGFBP3, REXO5, ELP5, RAB36, ZNF75D, USP3, NOTCH2NLA, SIRPB1, PITPNC1, CREBL2, STAMBP, ZSCAN16, SCUBE2,
MLPH, TAS2R8

Decreased expression (179):
SEM1 CDO1 TTR COL5A1 SPTAN1 ADH1B ITGAV CPB2 ALAS1 HP ATP1A1 CDH11 APCS SERPINC1 SLC17A9 PPP1R16B LTA SLC38A4 NR1I2 GPR153 KNG1 ITSN1 FABP1 FAT4 SH3PXD2A
SERPIND1 APOC3 CPN2 TSLIG3A SMPD1 CEACAM21 CLEC1B MAP4K1 FBLN5 BHMT2 MAT1A ARG1 OGDHL SERPING1 PLG UGT2B4 EPYC F2RL1 ARID3B SERPINA10 SPARC ORM1 PCK1 HYAL1 HNRNPA3
F9 F12 APOA2 HAND1 SULT2A1 STK10 TARDBP TDO2 AGT PLPPR4 GRK6 SPIN1 PPA1 RGS14 AMBP DDR2 LUM NHLH2 LGALS4 F2R MMP2 CYP3A4 REEP1 APOA1 IL32
PPFIA1 ACAP1 ETNK2 GLDC BAAT PCF11 CFHR2 FNBP1 COL6A1 TUBA1C DIAPH1 TUBB2B CALD1 EIF4G2 SLC10A1 PROC C6 AGXT TDG STMN2 F2 TENM3 AQP1 C8B MASP2
HAO1 IL36RN PJA2 MBL2 AFM PDGFB MARK4 ACAA2 FABP4 DPYSL3 SLC22A7 MFAP2 FLRT2 GPC4 C8A ARID5A NRG1 SS18L1 RGS3 RASSF2 LOC730101 TUBA4A SART3 LCP1 C9
ACTN3 MFAP4 FERMT2 LAPTM5 FGL1 VTN HAMP UPB1 PRRC1 HLTF KIF21B SOWAHC KHDRBS3 HPR AADAC ANGPTL3 MAP4K2 GSTA4 MTR H2BC5 MAST3 CRHBP PDGFRA HSD17B6 AHSG
KLK7 EXTL3 ABCA6 APOH CRP ARID3A RARA PTCH1 ALB PRG4 SOX3 PER3 SLC7A6 SLC35D1 PANK3 F11 MYO1D PREP SAR1A SORT1 PCDH1 IL6ST ITIH1 HNRNPAB COLQ
HELZ PRSS8 ADH1A ACTB

Gene set: BRD-K46239950
